STL336112
Homo sapiens, Harmonizome dataset DeepCoverMOA Drug Mechanisms of Action

Link: https://pubchem.ncbi.nlm.nih.gov/compound/1977736
Set type: drug perturbation
Association: gene-small molecule associations by differential expression of gene following small molecule perturbation
Measurement: protein expression by mass spectrometry

High expression (99):
- CPA4 (carboxypeptidase A4)
- MYO15B (myosin XVB)
- IGFBP6 (insulin like growth factor binding protein 6)
- RHOB (ras homolog family member B)
- PLAU (plasminogen activator, urokinase)
- LAMC2 (laminin subunit gamma 2)
- RNF223 (ring finger protein 223)
- SERPINE1 (serpin family E member 1)
- SLFN5 (schlafen family member 5)
- JUN (Jun proto-oncogene, AP-1 transcription factor subunit)
- TNFRSF6B (TNF receptor superfamily member 6b)
- LAMB3 (laminin subunit beta 3)
- AHNAK2 (AHNAK nucleoprotein 2)
- GDF15 (growth differentiation factor 15)
- ANGPTL4 (angiopoietin like 4)
- TAGLN (transgelin)
- FAT2 (FAT atypical cadherin 2)
- UPP1 (uridine phosphorylase 1)
- AGPAT4 (1-acylglycerol-3-phosphate O-acyltransferase 4)
- TNFRSF10D (TNF receptor superfamily member 10d)
- DAP (death associated protein)
- RPAIN (RPA interacting protein)
- KLK7 (kallikrein related peptidase 7)
- CDKN1A (cyclin dependent kinase inhibitor 1A)
- SLC37A1 (solute carrier family 37 member 1)
- ZFP36L1 (ZFP36 like 1 zinc finger CCCH-type)
- CST6 (cystatin E/M)
- CCN1 (cellular communication network factor 1)
- DUSP4 (dual specificity phosphatase 4)
- ELF3 (E74 like ETS transcription factor 3)
- ARG2 (arginase 2)
- NPHP1 (nephrocystin 1)
- THSD4 (thrombospondin type 1 domain containing 4)
- PLEC (plectin)
- H1-0 (H1.0 linker histone)
- UNC13D (unc-13 homolog D)
- C1QTNF3 (C1q and TNF related 3)
- RBCK1 (RANBP2-type and C3HC4-type zinc finger containing 1)
- ITGB4 (integrin subunit beta 4)
- MPZL2 (myelin protein zero like 2)
- CCN2 (cellular communication network factor 2)
- PLEKHG1 (pleckstrin homology and RhoGEF domain containing G1)
- COL13A1 (collagen type XIII alpha 1 chain)
- LRRFIP1 (LRR binding FLII interacting protein 1)
- MT2A (metallothionein 2A)
- KLC1 (kinesin light chain 1)
- BCO2 (beta-carotene oxygenase 2)
- NRP1 (neuropilin 1)
- ZNF664 (zinc finger protein 664)
- KLF3 (KLF transcription factor 3)
- ABLIM3 (actin binding LIM protein family member 3)
- SEMA3B (semaphorin 3B)
- F13A1 (coagulation factor XIII A chain)
- IFRD1 (interferon related developmental regulator 1)
- PPL (periplakin)
- SLC38A2 (solute carrier family 38 member 2)
- MCOLN1 (mucolipin TRP cation channel 1)
- PTK2B (protein tyrosine kinase 2 beta)
- ZNF623 (zinc finger protein 623)
- TRIM16 (tripartite motif containing 16)
- PCDH1 (protocadherin 1)
- UQCRQ (ubiquinol-cytochrome c reductase complex III subunit VII)
- EMP3 (epithelial membrane protein 3 (MAM blood group))
- PCSK6 (proprotein convertase subtilisin/kexin type 6)
- CD55 (CD55 molecule (Cromer blood group))
- SEMA4B (semaphorin 4B)
- STK40 (serine/threonine kinase 40)
- LOXL2 (lysyl oxidase like 2)
- SNX19 (sorting nexin 19)
- TIMP2 (TIMP metallopeptidase inhibitor 2)
- SEMA7A (semaphorin 7A (JohnMiltonHagen blood group))
- SEMA3C (semaphorin 3C)
- VSIR (V-set immunoregulatory receptor)
- TMEM41B (transmembrane protein 41B)
- SLC20A1 (solute carrier family 20 member 1)
- ABCC3 (ATP binding cassette subfamily C member 3)
- UQCRB (ubiquinol-cytochrome c reductase binding protein)
- NIPA1 (NIPA magnesium transporter 1)
- VCAN (versican)
- TNFRSF10B (TNF receptor superfamily member 10b)
- ENOX2 (ecto-NOX disulfide-thiol exchanger 2)
- PIGQ (phosphatidylinositol glycan anchor biosynthesis class Q)
- BCAR3 (BCAR3 adaptor protein, NSP family member)
- INHBA (inhibin subunit beta A)
- TUBAL3 (tubulin alpha like 3)
- ZNF34 (zinc finger protein 34)
- TMOD2 (tropomodulin 2)
- PCGF3 (polycomb group ring finger 3)
- TMC4 (transmembrane channel like 4)
- KCNN4 (potassium calcium-activated channel subfamily N member 4)
- TIMP3 (TIMP metallopeptidase inhibitor 3)
- PLAUR (plasminogen activator, urokinase receptor)
- LTBP3 (latent transforming growth factor beta binding protein 3)
- RAET1G (retinoic acid early transcript 1G)
- OGT (O-linked N-acetylglucosamine (GlcNAc) transferase)
- MYZAP (myocardial zonula adherens protein)
- ITGA3 (integrin subunit alpha 3)
- ARL14EPL (ARF like GTPase 14 effector protein like)
- ATE1 (arginyltransferase 1)

Low expression (100):
- CELSR3 (cadherin EGF LAG seven-pass G-type receptor 3)
- C7 (complement C7)
- ODC1 (ornithine decarboxylase 1)
- PCLAF (PCNA clamp associated factor)
- ANKRD10 (ankyrin repeat domain 10)
- DDN (dendrin)
- BIRC5 (baculoviral IAP repeat containing 5)
- SPIN4 (spindlin family member 4)
- UBE2L6 (ubiquitin conjugating enzyme E2 L6)
- ZNF57 (zinc finger protein 57)
- RAB26 (RAB26, member RAS oncogene family)
- TDRD6 (tudor domain containing 6)
- SLC6A6 (solute carrier family 6 member 6)
- ZNF92 (zinc finger protein 92)
- PLK1 (polo like kinase 1)
- ARID5B (AT-rich interaction domain 5B)
- COQ4 (coenzyme Q4)
- KIZ (kizuna centrosomal protein)
- IL17RB (interleukin 17 receptor B)
- RNF141 (ring finger protein 141)
- GXYLT1 (glucoside xylosyltransferase 1)
- PHKG2 (phosphorylase kinase catalytic subunit gamma 2)
- LRRC49 (leucine rich repeat containing 49)
- SHQ1 (SHQ1, H/ACA ribonucleoprotein assembly factor)
- PLD6 (phospholipase D family member 6)
- SKP2 (S-phase kinase associated protein 2)
- DUSP6 (dual specificity phosphatase 6)
- BUB1 (BUB1 mitotic checkpoint serine/threonine kinase)
- HYLS1 (HYLS1 centriolar and ciliogenesis associated)
- RHOBTB3 (Rho related BTB domain containing 3)
- CCNB2 (cyclin B2)
- ZNF544 (zinc finger protein 544)
- PRR11 (proline rich 11)
- RRM2 (ribonucleotide reductase regulatory subunit M2)
- CCNF (cyclin F)
- FAM111B (FAM111 trypsin like peptidase B)
- TK1 (thymidine kinase 1)
- SYTL3 (synaptotagmin like 3)
- RASGRP2 (RAS guanyl releasing protein 2)
- NMU (neuromedin U)
- NOVA2 (NOVA alternative splicing regulator 2)
- RHOQ (ras homolog family member Q)
- CMC4 (C-X9-C motif containing 4)
- KIF20B (kinesin family member 20B)
- GINS2 (GINS complex subunit 2)
- UBE2S (ubiquitin conjugating enzyme E2 S)
- EXO1 (exonuclease 1)
- SRSF8 (serine and arginine rich splicing factor 8)
- MIIP (migration and invasion inhibitory protein)
- SHLD2 (shieldin complex subunit 2)
- KIF22 (kinesin family member 22)
- GLMP (glycosylated lysosomal membrane protein)
- CDCA2 (cell division cycle associated 2)
- TOP2A (DNA topoisomerase II alpha)
- TIMM8B (translocase of inner mitochondrial membrane 8 homolog B)
- SP100 (SP100 nuclear body protein)
- TGFBR1 (transforming growth factor beta receptor 1)
- PSRC1 (proline and serine rich coiled-coil 1)
- TP73 (tumor protein p73)
- SIVA1 (SIVA1 apoptosis inducing factor)
- CCNA2 (cyclin A2)
- MTFR2 (mitochondrial fission regulator 2)
- ZNF557 (zinc finger protein 557)
- ZNF2 (zinc finger protein 2)
- USP18 (ubiquitin specific peptidase 18)
- DLGAP5 (DLG associated protein 5)
- UBL5 (ubiquitin like 5)
- MEX3C (mex-3 RNA binding family member C)
- EGR1 (early growth response 1)
- COA5 (cytochrome c oxidase assembly factor 5)
- RAB20 (RAB20, member RAS oncogene family)
- KCTD12 (potassium channel tetramerization domain containing 12)
- UBE2T (ubiquitin conjugating enzyme E2 T)
- FBXO5 (F-box protein 5)
- ENY2 (ENY2 transcription and export complex 2 subunit)
- THEMIS2 (thymocyte selection associated family member 2)
- DEPDC1 (DEP domain containing 1)
- PROSER3 (proline and serine rich 3)
- TACC3 (transforming acidic coiled-coil containing protein 3)
- SCARA3 (scavenger receptor class A member 3)
- PTAR1 (protein prenyltransferase alpha subunit repeat containing 1)
- SHCBP1 (SHC binding and spindle associated 1)
- FOXRED2 (FAD dependent oxidoreductase domain containing 2)
- HROB (homologous recombination factor with OB-fold)
- MAFK (MAF bZIP transcription factor K)
- KIF20A (kinesin family member 20A)
- FUBP1 (far upstream element binding protein 1)
- ANKEF1 (ankyrin repeat and EF-hand domain containing 1)
- PLIN2 (perilipin 2)
- CECR2 (CECR2 histone acetyl-lysine reader)
- WDR76 (WD repeat domain 76)
- ERVMER34-1 (endogenous retrovirus group MER34 member 1, envelope)
- CDC6 (cell division cycle 6)
- HELLS (helicase, lymphoid specific)
- CHEK1 (checkpoint kinase 1)
- JMJD8 (jumonji domain containing 8)
- ASPM (assembly factor for spindle microtubules)
- MCOLN2 (mucolipin TRP cation channel 2)
- KPNA2 (karyopherin subunit alpha 2)
- MIEN1 (migration and invasion enhancer 1)
